Organism: Homo sapiens
Source: Enrichr library LINCS L1000 Chem Pert
Set type: genes differentially expressed after treatment with a drug or compound
Resource: https://clue.io/

Up-regulated or higher (207):
PALLD, SLPI, PYGL, CDH11, NEU1, KLHL24, MEIS1, TST, LCN2, CYFIP2, ELOB, DHRS1, ATP1B1, RETREG1, NR2F2, DECR1, GABARAP, FDXR, TDRD7, IDH1, FGFR3, H2AC6, OLFML2A, LIMK2, COX5B,
HLA-E, NRCAM, COL21A1, ZCCHC24, FEZ1, GOLGA8B, SCNN1A, ATP5MC2, LMBRD1, COL4A5, COL1A1, CDK19, ACKR3, TGM1, SH3BGRL, SLC2A10, NCAM1, TMT1A, CDKN1C, CCNG2, GSN, JUP, POLD4, KRT6A, ITM2C,
DMAC2L, BEX1, AHNAK2, NSG1, CSRP1, RRP12, MXI1, NME3, MUC1, CDKN1B, JUN, NIPSNAP1, PLXNB1, YPEL5, PIR, TMEM59, SEMA3B, RARRES2, SYT11, RPS4Y1, JUND, IFITM1, MAGED2, MYO6, PJA2,
MAGED1, PGGHG, SELENOP, OLFM4, ASS1, MVP, F13A1, FOSL2, COL18A1, ALDH3B1, DDR1, CAPN3, CP, C11orf71, HCFC1R1, LTBP3, AHNAK, HSPA2, MAN2A1, ST6GALNAC2, SULT1A2, TMOD1, CFB, GSTP1, NEAT1,
LYPD1, MAF, HSPB3, WSB1, PLAGL1, EGFL6, KRT19, BABAM2, TUBA1A, ATF3, TAX1BP3, NPEPL1, SPAG4, CRYAB, QPRT, WDR13, CAP2, WDTC1, ANXA4, CENPE, VAT1, PDCD4, MATN2, HIGD2A, EFNA1,
GSTA4, RASSF2, REEP1, FOXO4, IGFBP5, ADIRF, SULT1A1, HMOX1, SLC6A8, PTP4A3, WIPI1, SCRG1, NUPR1, ORAI3, PTN, TMEM35A, CKB, SPATA20, MDK, ADD3, DDR2, SOX4, HOOK2, ITGB4, GUSBP3,
PRAF2, PLEKHB1, FXYD3, AAMDC, SLC67A1, S100A4, GPM6B, ARL6IP5, MAPT, WBP1L, ARMCX6, DKK3, MYLK, TOX, TRIM22, MN1, FADS1, NHERF1, AOPEP, TM7SF2, COL5A1, PLSCR3, GAS1, MMP11, HBP1,
ALDH6A1, KRT14, DST, H2BC5, SOX2, NNT, BTBD3, S100P, C1RL, PBX1, TMED10, SELENBP1, PLP1, C14orf132, DES, PBXIP1, LOC100272216, METRN, IRF9, H1-2, ERBB2, ERBB3, MEF2C, MAP1B, KRT15,
HMGN3, TCTA, TTC3, NDRG2, SREBF1, H2BC12, CRABP2

Down-regulated or lower (149):
EIF3B NUP88 TMEM70 TIPIN TMPO SLC20A1 CCNA2 SPRY4 TNFRSF11B FEN1 STC1 KRT18 PHLDA1 EIF1AX THBS1 CDC6 CXCL1 DLC1 DUSP4 MSH2 DBF4 FCN1 BAG3 WSB2 HSPH1
UBE2C EPHA2 DTL SYNCRIP MCM10 CHORDC1 NUP58 HBEGF RFC2 NETO2 TRIP13 UGCG ANP32E HMGA2 FN1 TMEM158 STX1A EIF5A EGR3 LPL GEM NOL11 SRSF7 LMNB2 IL2RG
CEMIP2 BIRC2 CYP1B1 POLE2 UPP1 MICAL2 FABP5 PNP RFC3 DKK1 GCLM ELK3 ENOPH1 GRWD1 NAE1 CDC25A SLC16A3 RRM2 MCM4 PGAM1 NR1H2 HMGB1 GTPBP4 RAN SMCO4
MYO1B UCK2 CD36 IER3 POLR1G GINS2 SPIB ECT2 NOLC1 MOK PBK GZMB NRGN MYBL1 SPRY2 FKBP11 ENC1 TYMS TGFBR2 GAL ALDH1A3 P2RX5 SEPHS1 EIF4EBP1 MYBL2
EFHD2 PLAUR MTHFD2 H2AZ1 NFE2L3 RGS4 YRDC HPRT1 COL4A2 HSPA14 MCUR1 DSCC1 SNRPB STK17A USP1 IGHM FOSL1 CCND1 SLCO4A1 MAFF SDC2 HSD17B11 SMURF2 DNAJC9 ENO1
TCL1A H2BC8 BIRC5 CDK1 DCLRE1C TM4SF1 CCDC86 MICB TFPI2 APLP2 TLR4 MELK PLK1 PPARG DUSP6 HSPA8 ITGB5 C6orf62 RRS1 DEK LYZ TUBG1 TFRC PCOLCE2

Set: LJP007 A375 24H-PD-0325901-0.04
